BRD-A51777634_-666_HT29_6.0_h_10.0_um
Homo sapiens, Harmonizome dataset LINCS L1000 CMAP Signatures of Differentially Expressed Genes for Small Molecules

Set type: small molecule perturbation
Association: gene-small molecule associations by differential expression of gene following small molecule perturbation
Measurement: gene expression by L1000 assay

Increased expression (118):
1060P11.3, ACKR3, ADM, AK4, ALDOC, AREG, ARHGEF2, ASNS, ATF3, ATF4, ATP2B1, BACH1, BHLHE40, BNIP3L, BTG1, BTG2, CARS1, CCNG2, CDKN1A, CHIC2, CLIC4, COXFA4L2, CRISPLD2, CTH, DDIT3,
DDIT4, DNAJB9, DUSP1, DUSP5, DUSP6, EGR1, EGR3, EIF5, ENO1, F2RL1, FHL1, FHL2, FOSL1, FOXG1, FOXO3, FST, GADD45A, GARS1, GPM6B, GRK5, GSTM3, GTPBP2, H1-0, HBEGF, HERPUD1,
HILPDA, HK2, HMGCS1, HSPA13, IER5, IFRD1, IL1A, INHBA, INHBE, INPP1, ISG20, JUN, JUND, KDM3A, KLF10, KLF4, KLF6, KLF9, LARP6, MAFF, MAP1LC3B, MARS1, MBNL2, MCL1, MTHFD2,
MXI1, NFIL3, NIBAN1, NPC1, NR4A1, NTRK2, OGFRL1, PELI1, PER1, PFKFB3, PGAM1, PHLDA1, PHLDA2, PLOD2, PMAIP1, PPARD, PRNP, PSAT1, PSPH, RCAN1, RIOK3, SARS1, SAT1, SERTAD2, SHMT2,
SKAP2, SLC1A4, SLC38A1, SLC7A11, STC2, STK17A, THBS1, TIMP3, TNFAIP3, TRIB3, TSC22D3, TUFT1, TXNIP, UPP1, VEGFA, XBP1, YARS1, ZFP36

Decreased expression (35):
- ATP6AP1 (ATPase H+ transporting accessory protein 1)
- B3GNT1
- BMP4 (bone morphogenetic protein 4)
- C3 (complement C3)
- CANT1 (calcium activated nucleotidase 1)
- CCNA2 (cyclin A2)
- CCNF (cyclin F)
- CEACAM5 (CEA cell adhesion molecule 5)
- CEACAM6 (CEA cell adhesion molecule 6)
- CLDN3 (claudin 3)
- DEPDC1 (DEP domain containing 1)
- DLGAP5 (DLG associated protein 5)
- FEN1 (flap structure-specific endonuclease 1)
- GATA2 (GATA binding protein 2)
- GTSE1 (G2 and S-phase expressed 1)
- HSPA8 (heat shock protein family A (Hsp70) member 8)
- KIF20A (kinesin family member 20A)
- KRT18 (keratin 18)
- LGALS3 (galectin 3)
- LMNB1 (lamin B1)
- MRPL12 (mitochondrial ribosomal protein L12)
- NKX3-1 (NK3 homeobox 1)
- NME4 (NME/NM23 nucleoside diphosphate kinase 4)
- PLK1 (polo like kinase 1)
- PLS1 (plastin 1)
- PON2 (paraoxonase 2)
- RRS1 (regulator of ribosome synthesis 1)
- S100A8 (S100 calcium binding protein A8)
- S100A9 (S100 calcium binding protein A9)
- TOP2A (DNA topoisomerase II alpha)
- TSKU (tsukushi, small leucine rich proteoglycan)
- TUBG1 (tubulin gamma 1)
- UBE2C (ubiquitin conjugating enzyme E2 C)
- UBE2S (ubiquitin conjugating enzyme E2 S)
- ZNF185 (zinc finger protein 185 with LIM domain)
